CRCGN013_HEPG2_24H:M08
Homo sapiens, Harmonizome dataset Carcinogenome Chemical Perturbation Carcinogenicity Signatures

dipropylene glycol 20.2 um perturbation at 24 h in HEPG2 (Carcinogenome)

Set type: small molecule perturbation
Association: gene-small molecule perturbation associations by differential expression of gene following small molecule perturbation
Measurement: gene expression by L1000 assay

Increased expression (24):
P4HTM, PPARG, CLPX, EPHB2, PPP1R13B, LYN, HLA-DMA, TBP, RRS1, ABHD6, RXYLT1, NOL3, PKN1, RAB21, LCN2, STXBP2, SSBP2, BCL2L10, HSPA1A, NUDT9, RPAP3, CEP57, CCNF, RFNG

Decreased expression (31):
- TLCD3A (TLC domain containing 3A)
- GNAS (GNAS complex locus)
- LDHD (lactate dehydrogenase D)
- CCNB2 (cyclin B2)
- OXA1L (OXA1L mitochondrial inner membrane insertase)
- CD320 (CD320 molecule)
- TARBP1 (tRNA guanosine 2 -O-methyltransferase TARBP1)
- NT5DC2 (5'-nucleotidase domain containing 2)
- PCNA (proliferating cell nuclear antigen)
- SLC35F2 (solute carrier family 35 member F2)
- POLR2I (RNA polymerase II subunit I)
- ADI1 (acireductone dioxygenase 1)
- HSD17B11 (hydroxysteroid 17-beta dehydrogenase 11)
- ITGB1BP1 (integrin subunit beta 1 binding protein 1)
- CCDC86 (coiled-coil domain containing 86)
- CDKN1B (cyclin dependent kinase inhibitor 1B)
- ST6GALNAC2 (ST6 N-acetylgalactosaminide alpha-2,6-sialyltransferase 2)
- CCNB1 (cyclin B1)
- RNF167 (ring finger protein 167)
- ZNF586 (zinc finger protein 586)
- MMP8 (matrix metallopeptidase 8)
- ITM2B (integral membrane protein 2B)
- ZIC1 (Zic family zinc finger 1)
- CEACAM8 (CEA cell adhesion molecule 8)
- AZGP1 (alpha-2-glycoprotein 1, zinc-binding)
- PDCD5 (programmed cell death 5)
- TBCB (tubulin folding cofactor B)
- LTF (lactotransferrin)
- TNIP1 (TNFAIP3 interacting protein 1)
- TUBB4A (tubulin beta 4A class IVa)
- COX6B1 (cytochrome c oxidase subunit 6B1)
